# BRD-K64642496_-666_HCT116_6.0_h_40.0_um

Organism: Homo sapiens
Source: Harmonizome dataset LINCS L1000 CMAP Signatures of Differentially Expressed Genes for Small Molecules
Set type: small molecule perturbation
Association: gene-small molecule associations by differential expression of gene following small molecule perturbation
Measurement: gene expression by L1000 assay

Increased expression (79):
- 1060P11.3
- ACLY (ATP citrate lyase)
- ACSL1 (acyl-CoA synthetase long chain family member 1)
- ANPEP (alanyl aminopeptidase, membrane)
- ARHGEF2 (Rho/Rac guanine nucleotide exchange factor 2)
- ASNS (asparagine synthetase (glutamine-hydrolyzing))
- ATF4 (activating transcription factor 4)
- CD40 (CD40 molecule)
- CDH1 (cadherin 1)
- CHAC1 (ChaC glutathione specific gamma-glutamylcyclotransferase 1)
- CLIC4 (CLIC family member 4)
- COL1A1 (collagen type I alpha 1 chain)
- CRIP1 (cysteine rich protein 1)
- CST6 (cystatin E/M)
- DDIT3 (DNA damage inducible transcript 3)
- DDIT4 (DNA damage inducible transcript 4)
- DHRS2 (dehydrogenase/reductase 2)
- DRC9 (dynein regulatory complex subunit 9)
- ELANE (elastase, neutrophil expressed)
- EPCAM (epithelial cell adhesion molecule)
- EPRS1 (glutamyl-prolyl-tRNA synthetase 1)
- ESRP1 (epithelial splicing regulatory protein 1)
- FGFR2 (fibroblast growth factor receptor 2)
- GABRP (gamma-aminobutyric acid type A receptor subunit pi)
- GADD45A (growth arrest and DNA damage inducible alpha)
- GATM (glycine amidinotransferase)
- GLRX (glutaredoxin)
- GRIA2 (glutamate ionotropic receptor AMPA type subunit 2)
- H2BC8 (H2B clustered histone 8)
- HERPUD1 (homocysteine inducible ER protein with ubiquitin like domain 1)
- IGFBP5 (insulin like growth factor binding protein 5)
- IGHD (immunoglobulin heavy constant delta)
- IGKV4-1 (immunoglobulin kappa variable 4-1)
- IGL (immunoglobulin lambda locus)
- IGLJ3 (immunoglobulin lambda joining 3)
- KLK6 (kallikrein related peptidase 6)
- KLK7 (kallikrein related peptidase 7)
- KRT19 (keratin 19)
- KRT23 (keratin 23)
- KRT7 (keratin 7)
- LOC100505650
- MAST2 (microtubule associated serine/threonine kinase 2)
- MMP11 (matrix metallopeptidase 11)
- NDN (necdin, MAGE family member)
- NLRP2 (NLR family pyrin domain containing 2)
- NT5E (5'-nucleotidase ecto)
- NUPR1 (nuclear protein 1, transcriptional regulator)
- PAPSS1 (3'-phosphoadenosine 5'-phosphosulfate synthase 1)
- PCK2 (phosphoenolpyruvate carboxykinase 2, mitochondrial)
- PDCD4 (programmed cell death 4)
- PHGDH (phosphoglycerate dehydrogenase)
- PRSS2 (serine protease 2)
- PSAT1 (phosphoserine aminotransferase 1)
- RAB25 (RAB25, member RAS oncogene family)
- RANBP9 (RAN binding protein 9)
- RGCC (regulator of cell cycle)
- RNASE1 (ribonuclease A family member 1, pancreatic)
- RRS1 (regulator of ribosome synthesis 1)
- S100A7 (S100 calcium binding protein A7)
- S100P (S100 calcium binding protein P)
- SCD (stearoyl-CoA desaturase)
- SERPINA1 (serpin family A member 1)
- SFRP1 (secreted frizzled related protein 1)
- SH3YL1 (SH3 and SYLF domain containing 1)
- SPATS2L (spermatogenesis associated serine rich 2 like)
- SPINT2 (serine peptidase inhibitor, Kunitz type 2)
- SRGN (serglycin)
- SST (somatostatin)
- STC2 (stanniocalcin 2)
- STEAP1 (STEAP family member 1)
- TACSTD2 (tumor associated calcium signal transducer 2)
- TCL1A (TCL1 family AKT coactivator A)
- TMEM230 (transmembrane protein 230)
- TNNT1 (troponin T1, slow skeletal type)
- TPD52 (tumor protein D52)
- VEGFA (vascular endothelial growth factor A)
- VGLL1 (vestigial like family member 1)
- WARS1 (tryptophanyl-tRNA synthetase 1)
- XBP1 (X-box binding protein 1)

Decreased expression (47):
CX3CR1, ATP1B1, NKX3-1, DCLK1, TNPO1, FHL1, A2M, NUCKS1, CCNE2, JMJD6, NFAT5, IFRD2, SPRY2, IL7R, CLU, ALAS1, FERMT2, TMEM176B, KTN1, WASL, NACC2, RRP1B, CKB, SNX7, SOD2,
SLC39A8, CSRP2, BIRC5, FABP1, SPEN, PNMA2, ASCL1, AKAP8, USP1, RPS6KA1, MLEC, RB1, NUAK1, RAB8A, ATP6V0E1, ROBO1, EIF5A, NFIB, MXRA7, CD52, ATP9A, PPP2R1B
